Organism: Homo sapiens
Source: Harmonizome dataset Carcinogenome Chemical Perturbation Carcinogenicity Signatures
Set type: small molecule perturbation
Association: gene-small molecule perturbation associations by differential expression of gene following small molecule perturbation
Measurement: gene expression by L1000 assay

Increased expression (18):
- ABCC5 (ATP binding cassette subfamily C member 5)
- P4HTM (prolyl 4-hydroxylase, transmembrane)
- INPP4B (inositol polyphosphate-4-phosphatase type II B)
- C2CD2 (C2 calcium dependent domain containing 2)
- STIMATE (STIM activating enhancer)
- HERC6 (HECT and RLD domain containing E3 ubiquitin protein ligase family member 6)
- IKBKE (inhibitor of nuclear factor kappa B kinase subunit epsilon)
- CCL2 (C-C motif chemokine ligand 2)
- MAP7 (microtubule associated protein 7)
- GSTZ1 (glutathione S-transferase zeta 1)
- KIF20A (kinesin family member 20A)
- POLE2 (DNA polymerase epsilon 2, accessory subunit)
- PACSIN3 (protein kinase C and casein kinase substrate in neurons 3)
- TIMM22 (translocase of inner mitochondrial membrane 22)
- KLHL9 (kelch like family member 9)
- CCNF (cyclin F)
- LPAR2 (lysophosphatidic acid receptor 2)
- DDX42 (DEAD-box helicase 42)

Decreased expression (11):
CD320, LDHD, HERPUD1, FIS1, COG7, CD58, SLC7A5, TCEAL4, CLTB, FAIM, PRPF4

Set: CRCGN014_HEPG2_24H:P18
2,4-dichlorophenoxyacetic acid 40.0 um perturbation at 24 h in HEPG2 (Carcinogenome)
